MGS289 C2c12 myoblast overexpression miR29a v control GSE26764
Homo sapiens, Enrichr library SysMyo Muscle Gene Sets

Study: GSE26764
Set type: genes differentially expressed in disease samples or models against controls
Resource: http://sys-myo.rhcloud.com/

Up-regulated or higher (300):
2610528A11RIK, 4833422C13RIK, 4833427G06RIK, 4930402H24RIK, 4931406C07RIK, 4933431E20RIK, 6720456H20RIK, 9330159F19RIK, A330021E22RIK, ACSF2, ACSS2, ACTC1, ACTN3, ADAMTS4, ADGRG1, ADSS1, AGBL3, AKAP6, ALPK2, AMPD3, ANKRD12, ANKRD23, ARMCX6, ASAH2, ASB2,
ASPN, ATL1, AVPR1A, BBS7, BC005764, BC067074, BCL9, BEND6, BEST1, C1QTNF3, C3AR1, C530047H08RIK, CACNG7, CALCOCO1, CAND2, CAPN3, CCDC122, CCDC141, CCDC18, CCL9, CCN2, CCP110, CDA, CDH2, CDK15,
CDKL3, CHIC1, CHST1, CLCA5, CLIP3, CMAHP, CMBL, CNTFR, CPA6, CPM, CPT1C, CXCR6, CYP2B13, DCUN1D3, DDC, DDIT4L, DEFB41, DEFB47, DHX32, DIAP2, DKK3, DLL1, DNAJB5, DNAJC24, DPEP1,
DPM2, DUSP3, DYNC2H1, DYSF, DZIP1, E2F6, EFEMP1, EFNA3, EIF5A2, ELL2, ENC1, ENPP4, ERBB3, ETL4, F8, FABP7, FAM120C, FAM171B, FAT4, FBXO16, FBXO36, FNDC3A, FST, FSTL3, FUT9,
FYCO1, GABRB2, GANC, GCA, GJB4, GLCCI1, GLIPR1, GLRB, GM12185, GM16432, GM17434, GM5665, GNPDA2, GPM6B, GPR63, HDHD3, HOMEZ, HS6ST2, HTR2B, HTRA3, HYKK, IFT25, IGDCC4, IGHV1-84, IGKV3-12,
IGSF10, IL18, IL33R, IRF9, ITGA11, ITGA4, ITGB8, JADE3, JAG1, JKAMP, KCND1, KIF1A, KIF5C, KLHDC1, KLHL30, KLHL31, KLHL41, LANCL3, LDB3, LGR6, LIX1, LMOD3, LRRC15, MACC1, MAGEB4,
MALAT1, MAP1B, MAP3K7CL, MAPKAPK3, MFSD11, MFSD2A, MIR133B, MIR206, MMP23, MPV17L, MTAP7D3, MTTP, MUSK, MXRA8, MYBL1, MYH3, MYH7, MYLK2, MYLK4, MYOG, MYRF, NAPEPLD, NDRG2, NDRG4, NEB,
NECAB1, NLGN2, NMNAT2, NOTCH1, NOX4, NR4A2, NSUN3, NUAK1, NXPE4, OASL2, OLFR215, OLR1, OSBP2, OSTM1, P2RX4, PALMD, PALS1, PAPPA, PARM1, PCTP, PDLIM3, PEX11A, PI4K2B, PIDD1, PIK3IP1,
PLAAT1, PLEKHG4, PLXND1, PODNL1, POLR3G, PRIMPOL, PRKAA2, PRKG1, PRRG1, PRSS46P, PRXL2A, PTN, PWWP3B, RAB3IL1, RAP2C, RAPGEF4, RBFOX1, RCBTB2, RDH5, REEP6, RHOB, RNF157, RNY1, RO60, RPP25,
RRAGD, SATB2, SCARNA13, SELP, SEMA6D, SERPINB8, SERPINE1, SFMBT1, SGCB, SGCG, SIGLECG, SLA, SLC16A4, SLC19A2, SLC2A13, SLC35A5, SLC35F6, SLC6A17, SMOC2, SMYD1, SNX7, SP7, SPINK10, STAT2, STC2,
STYXL2, SYNPO2, SYNPO2L, TBC1D23, TCEAL1, TCN2, TCP11L1, TECRL, TIA1, TIFA, TLCD1, TMEM53, TMPRSS11F, TMX4, TNNI3, TNNT1, TNRC6A, TRAC, TRDC, TRDJ1, TRIQK, TRP53INP1, TSPAN18, TTC12, TTN,
TUFT1, UBE2V2, UGDH, USP11, USP25, VAC14, VMN2R-PS54, VMN2R69, WDR19, WHRN, WNK3, XIRP1, XK, XRN1, YIPF6, ZBTB18, ZBTB37, ZC3H6, ZFP385A, ZFP52, ZFP72, ZFP758, ZFP946, ZFP947, ZMAT1
